Set: Inducible Reversible Biobank Genomic GSE84050 1
Species: Mus musculus
Database: Enrichr library RNAseq Automatic GEO Signatures Mouse
Study: GSE84050
Set type: genes differentially expressed between conditions of a GEO RNA-seq study

Up-regulated or higher (250):
Steap1, Spint1, Ckap4, Prdm14, Twf1, Crtap, Ly75, F2r, Mlec, Tacc2, Trim23, Adprh, Spry4, Dsg2, Hmces, Poldip2, Xaf1, Islr2, Tsc22d1, Icam1, Manba, Prr13, Htra1, Poglut1, Trpm1,
Kyat3, Itgb7, Irak3, Rhoc, Cd84, Niban1, Etv4, Cltb, Golm1, Cluh, Ahnak, Tmem39a, Stk31, Niban2, Jak3, Nab2, Nynrin, Eps8, Tead4, Rigi, Inhbb, Arap1, Nfu1, Fblim1, Noct,
Atp2a3, Tenm4, Qpct, Tcl1, Tmsb4x, Pramel7, Sgk1, Gjb5, Sec14l1, Zfp280b, Serping1, Dazl, Tmem132d, Plekhm2, Phyh, Tet2, Got1, Septin1, Rell1, Cavin1, Nr5a2, Lrp1, Tuba3b, Kat6b, Cmklr1,
Fabp3, Agpat2, Cpt1a, Tns3, Susd2, Laptm5, Ftsj1, Myo1c, Lpcat1, Mpzl2, Tgm1, Gfpt2, Wdr45, Qars1, Esrrb, Tle5, Nup210, Nanog, Rmnd5b, Trp53i11, Capns1, Gbx2, Apcdd1, Itpkc, B4galt6,
Lama1, Cdc5l, Rpl39l, Rhox5, Acsbg3, Tnfrsf21, Serpinb6c, Epb41l4a, Ccnd3, Mapt, Tfcp2l1, Msln, Pcolce, Mavs, Focad, Actn1, RP23-316L10.2, Trappc13, Acadm, Pcolce2, Mpv17l, Arid5b, Cep55, Pim3, Slc12a7,
Mymx, Ankrd45, Erf, Stmn2, Frmd4a, Nek2, Sigirr, Sparc, Pdha1, Idh1, Slc29a3, Spp1, Urah, Mras, Gjb3, Il6ra, Elk3, Scp2, Ctdsp2, Kank2, Tet1, Itpk1, Kit, Myof, Colgalt1, Bmp4,
Fkbp5, Agtrap, Klf3, Gys1, Eed, Hbegf, Mme, Lap3, Ric8b, Wdr5, Ak7, Zfp36l1, Zbtb10, Plcb3, G430049J08Rik, Ceacam20, Zfp42, Klf5, Psg16, Ostm1, Timp1, Hook2, Hk2, Sod2, Tmem64,
Lamc1, Rcn1, Slc35c1, Tprn, E2f8, Bcl3, Camta1, Stat3, Pttg1, Tfeb, Klf4, Ndufb11b, Cd38, Trim25, Stat6, Gm20768, Pros1, Tdh, Alpk3, Eif2s2, Ifitm3, Lamp1, Piwil2, Slc29a1, Yes1,
Arl14epl, Abca1, Hap1, Klf10, Dact2, Epha4, N4bp2, Krt17, Nectin1, Rab11fip5, Idh2, Triml2, Cd9, Lama3, Tamalin, Kirrel1, Cry1, Gjc1, Grtp1, Cdyl2, Cndp2, Lasp1, Gabarapl2, Cmtm7, Aqp3,
Fbxo6, Asap3, Atg14, Nid1, Adgre5, Vangl1, Sh3d19, Fzd5, Cobl, Lrrc34, Cdc42ep4, Lactb2, Aff1, Syt9, Fermt2, Parvb, Esyt1, Tbx3, Kdelr3, Vim, Nfatc2ip, Tbc1d13, Rapgef3, Zc3h12a

Down-regulated or lower (250):
4930447C04Rik, Abcd4, AC152063.15, Acsl4, Acsl5, Actg1, Adam19, Adgrl2, Aire, Aldh7a1, Aldh9a1, Aldoa, Ank, Ank2, Ankrd6, Apela, Arhgef3, Arl4a, Armcx2, Armcx4, Arrb1, Arrdc3, Atp10a, B3gnt7, Bcor,
Bend3, Bmerb1, Ca4, Cachd1, Calca, Casp3, Ccnd2, Cd24a, Cd276, Cdh1, Cdh2, Cdk2ap1, Cgn, Cgnl1, Chd7, Clcn5, Cldn6, Coch, Cripto, Cthrc1, Cyria, Cyyr1, Ddit4, Dlc1, Dnmt3a,
Dnmt3b, Dnmt3l, Dsp, Dstn, E2f7, Efnb2, Efr3b, Egln3, Elf3, Emb, Enpp3, Epcam, Erap1, Esrp1, F11r, Fads2, Fam171b, Fat1, Fgf15, Fgf5, Flna, Flnc, Foxp1, Fstl1, Fth1,
Fzd7, G2e3, Gclm, Gja1, Gldc, Gli3, Glul, Gm38393, Gm5537, Gng3, Grhl2, Herc6, Hmgcs1, Hmgn5, Hmgxb4, Hmox1, Hs6st2, Icosl, Ina, Ipo5, Iqgap1, Irf1, Irgm1, Itgav, Itm2a,
Jade3, Jarid2, Jmjd1c, Kcnk1, Kctd3, Kif1a, Kif21a, Klf6, Klf7, Kras, Lamb1, Lbr, Ldha, Ldhb, Lef1, Lima1, Limd2, Lin28a, Lin28b, Lpar2, Lpar4, Lratd2, Lrp2, Map1b, Map3k15,
Map7d3, Mbnl2, Mcf2, Mcl1, Med14, Mest, Mkrn1, Mmp25, Mrc2, Msn, Myb, Mycn, Myh10, Myrf, Nav2, Nectin3, Nefl, Nqo1, Oasl2, Odc1, Otx2, P4ha1, Pabir2, Pbx1, Pcdh1,
Pdpn, Pdzd4, Pea15a, Peg10, Peg3, Pgrmc1, Phc1, Phf21a, Pi4k2b, Pim2, Pir, Pkm, Pak1, Plcg2, Plekha1, Pls3, Pnrc1, Podxl, Pou3f1, Ppp1r1a, Prdx6, Ptch1, Pten, Ptpn13, Ptpn14,
Pxdn, Qser1, Raph1, Rbpms2, Rlim, Rnf128, Rps6ka2, Rragb, Rragd, Sall2, Sema3e, Sema4d, Sema6a, Septin3, Septin6, Serinc5, Serpine2, Sesn3, Setd7, Sh3bgrl, Shroom2, Shroom4, Sinhcaf, Six1, Six4,
Skil, Slc16a3, Slc23a1, Slc35f2, Slc38a2, Slc7a7, Snrpn, Soat1, Sox11, Sox4, Spata13, Spire1, Ssbp3, Stag2, Stmn1, Stx3, Sulf1, Sv2a, Tbc1d9, Tbrg1, Tex19.1, Tfdp2, Tfe3, Tle4, Tmem47,
Tpi1, Tpm1, Tpm4, Tro, Trp53bp1, Tspan5, Tspan7, Tuba1a, Tubb4a, Twf2, Txnrd1, Ugdh, Unc5b, Upp1, Usf1, Utrn, Vcan, Wt1, Zfp275, Zfp36l2, Zfp639, Zfp652, Zic3, Zic5, Zswim6
